Organism: Rattus norvegicus
Source: Enrichr library DrugMatrix
Set type: genes differentially expressed in rat or human cells and tissues after a compound
Resource: https://ntp.niehs.nih.gov/drugmatrix/

Up-regulated or higher (331):
Rpl18, Enpp2, Rps10, Dram2, Fh, Itih4, Uox, Degs1, Trappc6a, Urah, Atp5mc3, Tmem218, C4bpb, Cyp2c11, Farsb, Psma6, Ptgis, Prodh2, Apoa1, Hoga1, Ang, Yipf5, Tpt1, Ppp1ca, Ugt2b15,
Psme1, Rps20, Yipf1, Cbfb, Tst, Gchfr, Arg1, Slc37a4, Kmo, Gsta2, Hao2, Kdelr1, Dctpp1, Tmem256, Rpl35a, Kat2b, Mcee, Tmem205, Crb3, C18h18orf32, C9, Prdx2, Babam2, Rcl1, Atp5po,
Cope, Mrps16, Plg, Decr1, Gmppa, Mrps14, Itpa, Sar1b, Sh3gl1, Pyroxd2, Otc, F10, Mrpl41, Copz1, Kdelr2, Anpep, Atp6v1h, Pccb, Serpina3n, Rps17, Atp5f1c, Pck1, Slc31a2, C1h9orf85, Scoc,
Phpt1, Trap1, Khk, Gtf2h5, Atp6v1c1, Rps19, Herpud1, Rab5if, Bet1, Mrpl16, Atp5mc1, Abca8a, Lamtor1, Acp3, Sert1, Tmem176a, Chmp5, Mfsd2a, Gbe1, Mgat4b, Smad5, Tmt1a, Uqcrh, Atp1b1, Selenof,
Eef1b2, RT1-Da, Mpc1, Btf3, Hsbp1, Slc38a4, Atraid, Cox7b, Rbbp7, Rpl32, Ace, Chst10, Vdac2, Pbld1, Cdc50a, Cdo1, Acly, Rps11, Rps6, Atp5pb, Cd302, Jade1, Arl1, Ciao2a, Lage3,
Erlin1, Commd6, Pfkfb1, Timm8a1, Use1, Pklr, Msrb1, Pold4, Id2, Pet100, Serp1, Zfyve21, Tmem14c, Fn3k, Dcxr, C4bpa, Eif2s2, Rarres2, Fmc1, Pxmp2, Tat, Fads1, Fmo1, Hexa, Fbp1,
Pfdn1, Rdh5, Bri3, Ugp2, Tmem126a, Rbp1, Lactb2, Rdh10, Sdc2, Gys2, Wfdc2, Ubl4a, Spcs3, Cenpi, Sub1, Gc, Dnajb9, Apoa2, Cyp7a1, Mrpl53, Nipsnap1, Mrps33, Glyatl2, Copb2, Rnls,
Txn1, Eif4e2, Mrpl18, Tnf, Prkd3, Fuca1, Polr2i, Cpq, Cideb, G0s2, Orm1, Tm4sf4, Calm2, Slc2a2, Ndufb8, Rdh16, Adh4, Anapc2, Atp6v0b, Emc3, Trim2, Lman1, Bzw1, Cops9, Tnfaip1,
Manf, Gclm, Dhrs1, Kgd4, Uxt, Lamtor4, Serf2, Slc2a5, Acaa2, Cstb, Spp2, LOC679725, Rida, Ubl3, Acox2, Hsd3b7, Klkb1, Sephs2, Usp5, Mrpl17, Mtarc1, Asgr2, Atp5f1a, Mgst1, Fads2,
Higd2a, Fahd1, Luc7l2, Selenbp1, Nrep, Polr2g, Pnrc2, Stbd1, Pdcd6, Cox14, Gnpnat1, Rab17, Ankrd46, Ndufb11, Zfand6, Adh1c, Rpl10, Dpys, Selenop, S100b, Crem, Washc3, Sec11a, Tbca, Hbs1l,
Mrps24, Serpina10, Pfkfb4, Rnd2, Grpel1, Tyrobp, Park7, Anapc11, Cyp2a2, Pdk1, Med21, Nupr1, Mat1a, Pttg1ip, Nit2, Iah1, Gemin6, Ndufb5, Bsg, Cnpy3, Sdhb, Atp5mf, Bkgd, Cbr4, HIST1H4B,
Bola1, Rnf7, Scp2, B3galnt1, Lrp1, Nfe2l2, Psmb7, Pole4, Prdx4, Pc, Slc10a1, Fkbp11, Nedd8, Plau, Grhpr, Hsd17b2, Ces1e, Cmpk1, Timm17b, Rps3a, Slc22a1, S100a16, Hadh, Vps29, Msmo1,
Rnase4, Tspan12, Glul, Naxe, Masp2, Msantd5, Hprt1, Mtch2, Apoa5, Usp2, Fetub, Timm10, A2m, Klf15, Ctsh, Cpb2, Sds, Arpc1a, Fabp7, Ccs, Psma2, Nme3, Ttc1, Serpina3c, Pnp,
Cyp17a1, Ca3, Serpina11, Gstt3, Tubb4b, Adtrp

Down-regulated or lower (269):
Slc38a3, Acsl4, Psma1, Pdia4, Hsd17b10, Sod1, Ube2b, Slc22a7, Acsl3, Hspa8, Isca2, Laptm4b, Abcf1, Canx, Selenoi, Akr7a3, Cycs, Slc22a18, Clpx, Xylb, Psmc2, Apoe, Gck, Lamp1, Erp29,
LOC100125365, Ndufs7, Serbp1, Sdf4, Abcc2, Vps51, Usp18, Cbs, Cmbl, Diaph1, Akr1d1, Nfib, Ubqln1, SULT1C1, Aldh3a2, Fabp1, Fbxw5, Tsc22d1, Irf7, Pmvk, Azgp1, Hacl1, Rnf8, HSD3B, Pgam1,
Pdia3, Mbl1, Serpina3m, Adi1, Depp1, Tagln2, Hspa5, Gsta3, C17h6orf62-ps1, Clu, F5, Hspe1, Lsr, Hsd17b6, Pgk1, Myh9, Dnajc3, Pts, Abcb11, Ankrd13c, Acaa1b, Eci3, Acadl, Psma5, Gjb1,
Cisd1, Fmo3, Tmed7, Ddc, Slc39a4, Cth, Akr1a1, Scarb1, Cyp3a23-3a1, Akr1c14, Enpp3, Ahcy, Popdc2, Abcb6, Comt, Etf1, Ybx3, Glod5, Eif5, LOC685548, Rbm8a, Lhpp, Prdx1, Ndufb10, Pmpca,
Mag, Psmd5, C3, Nedd4, Ivd, Inhbe, Zfp36l1, Nlgn2, Gamt, Slco2b1, Nr1h3, Acsl1, Aadat, Prph, Smim14, Ftcd, Gdi2, Pnrc1, Acox1, Marchf6, Rpl6, Nr1h4, Eif5b-ps1, Hmga2, RGD1565889,
Asgr1, Phb2, Gnmt, Sparc, Papss2, Srd5a1, Mvk, Hnrnpa1, P4hb, Hmgn1, Ebp, Mst1, Col18a1, Tacr1, Amfr, Mdh2, Hadhb, Uqcrc2, Tmed9, Cyp2f4, Pecr, Pabir1, Baat, Sumo3, Smpd1,
Gckr, Acyp1, Cyp2e1, Dgat2, As3mt, Psme2, Pon1, Map2k5, Acads, Atp6ap2, Fgb, Dus1l, Cyp4f6, Tnfrsf9, Notch2, Enpep, Adra2b, Tsku, Mtarc2, Icam1, Csrp1, Rps15, Reep6, Ephx2, Nudt4,
Tcp1, Wbp1l, Furin, Psma4, RGD1563521, Npm1, Sptbn1, Ldhal1, Cyb5a, Cdip1, Sult1a1, Slc16a1, Avpr1a, Sts, Cyp1a2, Retsat, Dpyd, Il1rap, Rack1, Fahd2a, Lrpap1, Abcc6, Cyp2c22, Hpn, Pgrmc1,
Cfl1, Alas2, Pdia5, Igfbp3, RGD1564906, LOC120101643, Cebpa, Aox1, Crot, Ap2m1, Ephx1, Cxcl9, Sult1e1, Arap1, Asic3, Dlc1, Cp, Sult2a1, Ccl6, Prodh1, Ccdc47, Stac3, Fam120a, Selenow, Nsdhl,
Prelid1, Nme2, Ldha, Dstn, Sigmar1, Acadvl, Ube2l6, Apcs, Alb, Phlda3, Cdh17, Stmn1, Cavin3, Sdf2l1, CES5, Oas1k, Swi5, Kynu, Guk1, Xpo7, Mrfap1, Snw1, Cyp3a18, Pitpnb, Ndufb7,
Gk, Man2c1, Osbpl9, Ece1, Insig2, Serpind1, Ces1c, Cpn1, Slc27a2, Rpsa, Osgin1, Hp, Pkdcc, Tmed2, RGD1565157, Srsf5, Lcat, Hrg, Cyp51

Gene list: Azathioprine-54 mg/kg in Water-Rat-Liver-3d
